MAP3K1_knockout_245_GSE39240
Homo sapiens, Enrichr library Kinase Perturbations from GEO

Study: GSE39240
Set type: genes differentially expressed after knockdown, knockout, mutation or overexpression of the named gene
Resource: http://www.ncbi.nlm.nih.gov/geo/

Up-regulated or higher (300):
DNTTIP2, HSPA5, SLC17A1, COQ9, MIF4GD, C8orf82, TOMM70, TMEM87A, MORC4, KIF22, SLC45A4, RBM24, MGA, SAA2-SAA4, ACP3, OMA1, PNISR, B4GALT4, SMAD9, RSBN1L, DYNLT4, KHNYN, CHFR, PDCD2L, SLC25A21,
TMEM109, CFAP91, SHISA2, CES1, KLF13, URI1, MRTO4, KRTAP1-1, ARVCF, AMT, EIF2AK2, C1QC, DNAJC3, OGFRL1, RYR3, UFD1, NDFIP2, RBMS1, COX17, USP16, CREB3L4, DNAH12, ZGPAT, ART4, PSEN2,
TMEM177, MISP, AKR1B1, PSMA5, CDYL, HSPB9, NDFIP1, SMAD6, UROS, SHBG, ACOT4, AKR1B10, PABIR1, NUDT17, ESCO2, CERKL, MBP, SETDB2, ZBTB7A, LUC7L3, ZSCAN10, PPP1R1C, TPD52L1, THBS4, SHARPIN,
CCDC159, UBXN4, SLC37A2, THOC1, GALM, USP48, LSS, GM2A, ZNF280D, ZC3H11D, AP5S1, LYN, PELO, FOXO3, PRKCH, GALNT13, TRMT10B, TMEM108, DYNC2I2, CHRNA3, MTRFR, NCAM2, CHRNG, OR6A2, DOCK8,
ALOX5AP, ZNF250, SUGCT, NDUFAF6, ETS2, PARVB, IMPG2, CDCA4, PDIA3, RPL31, CAPN10, CCDC70, FBP2, SGTA, MAGED2, USP26, PAK1IP1, TPR, CAVIN3, RPS10, ACYP2, GPLD1, GINM1, JMJD8, RDM1,
MPP3, NDST4, RETSAT, FGFBP3, PPIG, ATP8A1, LZTS2, SDF2L1, HOXC6, UBE2I, HK3, CLCA2, REPS2, SLC16A12, ZNF23, CEP72, SNAPIN, CHPF2, IGFBP7, DBI, GRHL1, FHAD1, SPAM1, ADSS1, LSM3,
RBM12, SPRYD3, RNF216, PAQR3, PGM1, FANCD2, PARP14, ALDH1L1, GOLGA4, MYSM1, ART3, AGO4, ANKRD28, HNF4G, TEDC2, PAXX, RBP2, CARS1, METTL2A, PIK3R4, VPS26C, RPL13A, EPB41L1, PCDH8, NOSTRIN,
CCDC126, FANCC, HMG20A, PKN1, DBNDD1, SGMS1, EPHA1, TAAR2, MGAT1, PDE1B, CARD19, GSX1, RNF17, CDH4, IL20RA, TRO, NHLH1, ASCL4, ATP1B3, MIMS2, FCRL1, NAT8B, PKP3, PENK, AFF3,
NOSIP, PPIP5K2, GAMT, ENDOV, TRIP4, UPF1, KCNN3, PBX3, ATG16L2, TUT1, PCTP, TRIM69, CRISP2, PRIMPOL, PSPC1, SERPINA7, MFSD1, GORASP2, ZNF563, WDR73, ITPKB, CHCHD4, PPP1R3F, ELF1, SAFB2,
SLC25A46, DDX10, RNF13, IGSF6, PLA2G4B, ASZ1, AP3B2, LIM2, ACADVL, PAM, IRX2, MRTFA, CNTN4, C1QL4, CLVS1, PDILT, RIT2, MYO5C, PGM3, NOB1, CAV1, RIT1, FMO2, HAUS5, NEK8,
MMP1, TRIML2, PHLPP1, DGKI, ZRSR2, SLC9C1, TRPC3, PICK1, XPNPEP1, GTF3C4, ODAM, APOBEC4, TOPORS, SPTLC2, TENT5D, IL36RN, STARD3, SCRN3, DCTN1, PDGFB, PARD6A, ZC3HC1, POU5F2, ZKSCAN5, STOML3,
BFSP1, ZNF208, C11orf86, SLC2A10, PARP16, C1R, NAP1L1, BCL11B, SLC22A14, HOXC9, SKIC2, MIIP, HOXD8, EIF5B, BIRC3, PPIF, SERPINA1, OTUB2, POU2F3, LOC102723899, EFNB2, CHMP1B, UCHL3, SENP6, GSAP

Down-regulated or lower (300):
RBBP7, ACD, RAI2, DIMT1, LAPTM4A, ZNF503, KRT5, CWF19L1, ZNF469, NHS, AGRN, NOC4L, NUDCD3, EDNRA, PCDHGA7, TTC28, ABHD5, MAD1L1, ZNF213, ARRDC3, UQCC1, ARHGEF18, DPM3, MDGA1, HIC2,
EPHA2, ZMIZ2, MAP3K9, CCDC8, ICA1L, RAN, PRRC2C, GTF2E2, WDR31, THEM6, ADPRS, NEURL1B, SH3BP5, RASGRP1, TIMP3, KLHL6, DGCR8, CPLX1, TACC2, CHMP4B, NDUFA1, ARF1, ATP8B1, CRTC2, DDX17,
BMP1, TEAD2, RUSC2, FAM171A2, MCOLN1, MAP3K8, EIF2D, NHERF2, FAM120A, FIRRM, ENOX1, PRR5, VASN, CCDC124, SRGAP1, AMIGO3, HSPG2, LRRC59, CNOT12, PLEKHM1, YWHAH, SEMA3F, CALHM2, DEF6, SH3GLB2,
ATG14, MTCL2, DCUN1D2, RTL1, AQP1, PRTN3, CELSR2, PPP2R2C, IRF2BP2, FOXK1, FGF7, OSBPL5, SKIC8, SBF1, DUSP4, FBXL19, STRADB, MOGS, CA12, CHSY3, RNF139, PRSS8, PDIA2, TRIT1, JAG2,
KIF6, ESRRG, PLCXD2, DEAF1, AMFR, GART, RFTN1, CSRP1, MAP2K3, HGS, TBC1D10B, MAP1S, RGS11, EPHB3, ATP5IF1, RPS21, ABL1, KIF3C, MICAL1, EHMT2, MBTD1, TMEM14C, CACNB4, RPSA, SYAP1,
ARHGAP23, EDRF1, TWSG1, METTL8, USP22, CACNA1G, RIN3, EVL, F11R, FANK1, DDC, GAN, MRRF, GMFB, SMG5, PUF60, MFGE8, KLHDC1, G3BP1, COX18, TRPS1, KRT14, BDP1, APLP1, SNRNP200,
GLI1, ROGDI, PDE8A, FOXJ1, SLC43A3, LAG3, TBC1D12, UBR4, THNSL2, DCAF12, DEPDC5, MXD4, ERVFRD-1, RIPOR1, SMAD7, C1orf50, TCF25, RSPH1, CMIP, GADD45GIP1, TIGAR, XKR6, SAMD4B, CREB5, RGCC,
NEMP1, CEP250, CHD1L, DAGLA, RIOX2, RPL18A, RTN4, NID1, ULK4, ACOT7, RAI14, PDIA4, LGR6, ARID1B, ZSCAN22, TMEM94, HUNK, SLC27A1, TXLNG, AP1G1, FOXK2, GNG10, CHCHD1, TUSC1, ZDHHC12,
TAF3, PTH, ARX, C1orf216, SMARCB1, ARRB1, SSBP2, PPP2R2D, RFX7, ARAF, ARHGEF7, RAP1A, DMAP1, CD2AP, PRELID3B, FEM1B, RTEL1, MLEC, HSD17B10, FXYD6, PDCL3, TLN2, FRYL, R3HDM4, CA14,
ACY1, YPEL1, VPS13C, DCAF11, SH3RF1, SPNS1, DHRS1, DNMT1, APEH, MLXIP, HMCN1, PIEZO1, TNNI2, CEP120, CACNG3, POMT1, ADGRL1, GNAS, SHISA6, YPEL4, SLC6A8, FOXE1, AP2A2, LGI1, PSMA1,
N4BP1, PKIA, BMP2K, UBE2F, PPIH, COA5, TMEM63B, AGPAT3, KIAA1549, SLC6A9, KRTCAP3, CAMTA1, CENPB, CDC42BPB, MLF2, ZNF512B, DDX51, MUTYH, H19, TPRG1L, SMAD5, ATP2B1, HOMEZ, ITGA6, ARHGEF17,
HECTD4, CACNA1C, USP24, TNS1, FBXW7, GLI2, SLC75A1, IGFBP5, CDC26, TTC7A, MIEF1, UBXN11, UCP2, PIP5K1C, RNF135, MGAT2, SYCE3, ZNF746, CTPS1, EEF1B2, FAM53A, SLC17A5, CENPI, TOM1L2, GTF3C2
